MAP3K5 knockdown 96h HT29
Homo sapiens, Enrichr library L1000 Kinase and GPCR Perturbations

Set type: genes differentially expressed after knockdown, knockout, mutation or overexpression of the named gene
Resource: https://clue.io/

Up-regulated or higher (300):
AANAT, ABHD6, ABO, ADARB1, ADGRL1, ADRA2C, ADRB2, AGRP, AHSG, AMN, APOH, APOL5, APOOL, ARHGAP15, ARID4A, ARL4D, ATP5MJ, ATXN3, B3GALT5, BANF1, BAZ2A, BBC3, BBOX1, BCL2L2, BCR,
BIN3-IT1, BTBD7, BTRC, CACNA1E, CACNA2D1, CALCB, CAMKV, CBL, CCDC87, CCL16, CCNC, CD2, CD40LG, CD5, CDH3, CDH6, CDK14, CDKAL1, CELA2B, CENPT, CFI, CGRRF1, CHAT, CIITA, CLBA1,
CLCN7, CNTLN, COLEC12, CPVL, CRHR1, CRYBB2P1, CSF3R, CSPP1, CTRL, CTSK, CUEDC1, CXCR3, CYP2C8, CYP4A22, DGCR11, DGKA, DOCK9, DPY19L2P2, DTNB, EDN2, EIPR1, ELL, ESRP2, ETS1, EXPH5,
EXTL3, EYA3, FAM110D, FAM153A, FAM76A, FANCA, FASTKD2, FBXO42, FCMR, FMR1, FOLR2, FPR2, FRS3, FYB1, G6PC1, GAD2, GBX1, GEMIN2, GFER, GGA1, GLI2, GORASP2, GP1BB, GPR15, GPR162,
GRK1, GRM1, GRM5, GSTM2, GSTZ1, GTF2H1, H2AC11, H2AC15, H4C2, HAB1, HDAC4, HEMK2, HFE, HIPK3, HLA-DRB6, HNF1B, HNRNPH3, HOXA3, HOXA4, HOXB5, HOXB9, HPSE, HR, HRG, HROB,
HSPG2, HUWE1, HYAL3, IBTK, IGFALS, IKBKB, IL5RA, ILRUN, INO80B, INSIG1, IQSEC3, ITGAX, ITGB3, KBTBD4, KCNIP2, KIAA1549L, KIF3B, KLHL26, KLHL28, KNOP1, KPLCE, KRT35, KRT75, KRT83, LEP,
LINC01558, LINC02249, LIPE, LMF2, LNPEP, LOC100129250, LOC100506571, LOC399904, LSM2, LZTS3, MAK, MAP1A, MAP2K4, MAPK4, MEPE, MFN1, MINK1, MMP14, MOK, MRPL35, MTF2, MTFR1, MTSS2, MYF5, N4BP3,
NCOA2, NCS1, NCSTN, NDC1, NDOR1, NDRG2, NEMF, NEUROG1, NR0B2, NRXN1, NUDT21, OCLM, OMG, OPLAH, OR3A3, OR5I1, PACSIN3, PAK3, PASK, PBX2, PCDH1, PCDH17, PCDHB12, PCDHB17P, PDE1B,
PEAK1, PHYHIP, PIK3R3, PISD, PIWIL2, PNLIP, PNMA2, PNPLA3, POF1B, POLR1C, PPFIA2, PPP1R10, PPP1R7, PRMT2IP, PRPF4, PRRG2, PSMC5, PSME3IP1, PTCD3, PTCH2, PTGER2, QRSL1, QSER1, RAB3GAP2, RAPGEF1,
RASGRF1, RGS12, RGS7, RHOBTB2, RHPN1-AS1, RMI1, RNF185, RPL22, RPS19, RPS8, RUNDC3A, S100G, SCN10A, SCP2, SCT, SCUBE3, SEC63, SEMA7A, SERPINA3, SERPINF2, SHC3, SIX5, SKIC3, SLC20A2, SLC25A10,
SLC25A28, SLC35H1, SLC39A9, SLC6A11, SLC6A5, SLCO1B1, SMIM8, SMPD3, SNU13, SOHLH2, SORBS3, SPIDR, SPP1, SRPRA, SSR2, SSUH2, ST6GALNAC5, STAM2, STOM, STOML1, STRN, SUMO1, SV2C, TACR1, TAOK2,
TBX2, TBX4, TECR, TFPT, TGM5, THAP7, THRB, TNFSF10, TNPO3, TOP3A, TRPV5, TSC22D4, UBFD1, UBQLN2, VNN1, VPS11, VPS33A, VSIG4, WDR59, ZCWPW1, ZFPL1, ZIM2, ZMYM3, ZNF35, ZNF75D

Down-regulated or lower (300):
SCLY, LCOR, PEF1, PPP1R37, TAFAZZIN, GPR75, MDH2, CLN5, H2AC16, BTN2A1, ARHGEF1, THAP11, ZW10, OPRM1, MMP27, CNOT9, ASAP1-IT1, ELAC1, CDH19, KCTD5, RPL19, LSM14B, SLC35F6, FBXO5, IGLV6-57,
SOX30, SEC31A, CBLB, NPY2R, TMPRSS2, CTSL, NUDCD3, PCDHA2, OR3A2, SAA3P, SPANXC, ISCU, MLPH, LRRC14, LRRC42, PPIAL4A, TPT1, MYLK3, RAB3GAP1, PDC, DLX2, POFUT1, LOC100507164, MCC, RAD52,
STMN3, TRPC5, INPP1, MCHR1, EXOG, HR44, ADAM19, PIAS3, RPIA, MRPS18C, NLGN4Y, ZCCHC4, SP2, VENTXP1, RLF, PFDN6, ZNF407, PAQR5, TRAV8-3, GPR173, IFNA2, DTL, SEC23B, ZFY, RPLP0,
TRAPPC6A, LRRC59, EDDM3A, TSPAN2, RPS6, ADRA1B, PTBP1, MST1R, DDX47, SDHC, TULP3, RPF1, H4C6, GNPDA1, RAMP3, FBLN2, CHRNB3, MAP4, DELEC1, IGHMBP2, SCN11A, MNAT1, ATF4, PEX5, GPN2,
TNFRSF4, DDX49, HCRTR1, CFP, PDZRN4, SPACA1, FYCO1, KPNB1, ERAP1, CPLX2, ARHGEF11, RPLP2, CT62, DERL1, RPS18, SMR3B, ZNF749, NT5C, RPL7A, KCNC3, F2RL3, CRYBA1, SMARCA4, ANKMY2, SH3BGR,
GABRA6, ZNF207, SLC16A3, RPL9, POLH, NOTCH1, ANKRD7, ZSCAN12, NRDE2, PSMB4, MYEF2, SCRT1, BAG4, MAPRE1, SFSWAP, PAGE1, ZNF174, YME1L1, MBD2, FAM120C, CLSTN1, TAS2R7, SSRP1, RNF4, KCNV2,
LAMB4, CDY1, RPL27, ZNF440, ADRA1A, PLA2G2E, FER, ABTB2, SLC25A32, FLT3, RUFY3, POMZP3, SRY, TMPRSS15, PDE6G, SPC25, N4BP2L2-IT2, ST3GAL4, DOC2B, GUCY2C, CHERP, UQCRFS1, MINAR1, NEIL1, KIAA1654,
EIF3M, ATXN3L, FLJ21369, DGKE, RP2, IHH, GNGT1, PBOV1, UBXN7, GSK3A, IGKV1D-8, GMEB2, DYNC1LI1, CRYGC, ZNF14, RO60, LINC00328, ERCC4, C12orf43, GLRA1, SDHB, ONECUT1, INTS14, AARSD1, KRTAP5-8,
IGHG1, TNFRSF9, RPS10, OIP5, PAX3, ANXA7, DHX15, RELB, RINT1, TIMM17A, IST1, WAC, FLII, H2AZ1, BAK1, SERTAD2, PYGO1, EEF1E1, RNLS, KDM4D, IVNS1ABP, CYP2R1, GRIN2D, PCDHGB6, SAE1,
VPS26C, SMG7-AS1, EFCC1, INSL3, POLR2J, ZBTB43, PKM, GSTA3, GAPDH, OTUD7B, PLEKHG6, SERPING1, ATN1, GARNL3, FBLN5, STRAP, SLC29A2, IGHV5-78, RPAP1, PDE6B, UBA52, TMEM160, ZNF428, ROR1, RPLP1,
FASTKD4, TERF1, LARP4B, JMJD6, RPS13, EXOSC1, TEF, NDUFB2, ELOA2, NIN, ZNF770, CDC40, EIF4G2, BTF3P11, RAB40C, RPS2, CRTAM, ABCC10, PCIF1, SPRING1, ZNF205-AS1, CEP76, MLX, CSF2RA, HOXB8,
IL2, PRLR, SMAD5-AS1, KRTAP5-9, RPL23A, KDM5A, RITA1, ABCF3, DR1, RPS24, TP53AIP1, PLOD3, SPATA31F2P, PRKD1, LGALS8, NCKAP1, IFNA1, CRB1, SPN, GCM2, ENPP4, LRIT1, NET1, NKAIN1, PDE11A
